# Clobetasol propionate_NCI-H661

Organism: Homo sapiens
Source: Harmonizome dataset Tahoe Therapeutics Tahoe 100M Perturbation Atlas
Set type: drug perturbation
Association: gene-drug perturbation associations by differential expression of gene following drug perturbation
Measurement: gene expression by RNA-seq

Clobetasol propionate perturbation in NCI-H661 cell line (Tahoe Therapeutics)

Increased expression (100):
- COL11A1 (collagen type XI alpha 1 chain)
- IMMP2L (inner mitochondrial membrane peptidase subunit 2)
- CADM2 (cell adhesion molecule 2)
- CDH10 (cadherin 10)
- ERBB4 (erb-b2 receptor tyrosine kinase 4)
- PCLO (piccolo presynaptic cytomatrix protein)
- NTM (neurotrimin)
- CTNNA2 (catenin alpha 2)
- TSC22D2 (TSC22 domain family member 2)
- GREB1L (GREB1 like retinoic acid receptor coactivator)
- PARD3B (par-3 family cell polarity regulator beta)
- TENM3 (teneurin transmembrane protein 3)
- ZNF292 (zinc finger protein 292)
- COL5A2 (collagen type V alpha 2 chain)
- ITGAV (integrin subunit alpha V)
- ADGRV1 (adhesion G protein-coupled receptor V1)
- ZFAND3 (zinc finger AN1-type containing 3)
- NFKBIA (NFKB inhibitor alpha)
- ADGRL2 (adhesion G protein-coupled receptor L2)
- ZEB2 (zinc finger E-box binding homeobox 2)
- UTRN (utrophin)
- FOXP2 (forkhead box P2)
- NPAS3 (neuronal PAS domain protein 3)
- TOX (thymocyte selection associated high mobility group box)
- MKLN1 (muskelin 1)
- RERE (arginine-glutamic acid dipeptide repeats)
- CSMD3 (CUB and Sushi multiple domains 3)
- DYRK1A (dual specificity tyrosine phosphorylation regulated kinase 1A)
- TRPS1 (transcriptional repressor GATA binding 1)
- CDH19 (cadherin 19)
- PPP1R12A (protein phosphatase 1 regulatory subunit 12A)
- RBMS3 (RNA binding motif single stranded interacting protein 3)
- USP9X (ubiquitin specific peptidase 9 X-linked)
- PDE4D (phosphodiesterase 4D)
- RBM39 (RNA binding motif protein 39)
- JMJD1C (jumonji domain containing 1C)
- UACA (uveal autoantigen with coiled-coil domains and ankyrin repeats)
- RABGAP1L (RAB GTPase activating protein 1 like)
- RYBP (RING1 and YY1 binding protein)
- YAP1 (Yes1 associated transcriptional regulator)
- FAM171B (family with sequence similarity 171 member B)
- DMD (dystrophin)
- PGAP1 (post-GPI attachment to proteins inositol deacylase 1)
- ECT2 (epithelial cell transforming 2)
- GLS2 (glutaminase 2)
- ARHGAP12 (Rho GTPase activating protein 12)
- LRRC4C (leucine rich repeat containing 4C)
- CDH6 (cadherin 6)
- ZNF608 (zinc finger protein 608)
- KCTD16 (potassium channel tetramerization domain containing 16)
- FUBP1 (far upstream element binding protein 1)
- LRRN3 (leucine rich repeat neuronal 3)
- BACH2 (BACH transcriptional regulator 2)
- HDAC9 (histone deacetylase 9)
- SENP6 (SUMO specific peptidase 6)
- PCDH9 (protocadherin 9)
- PDGFC (platelet derived growth factor C)
- PHLPP1 (PH domain and leucine rich repeat protein phosphatase 1)
- LPIN2 (lipin 2)
- REV3L (REV3 like, DNA directed polymerase zeta catalytic subunit)
- METAP2 (methionyl aminopeptidase 2)
- TAB2 (TGF-beta activated kinase 1 (MAP3K7) binding protein 2)
- DOCK5 (dedicator of cytokinesis 5)
- RB1CC1 (RB1 inducible coiled-coil 1)
- CAMKMT (calmodulin-lysine N-methyltransferase)
- ATF6 (activating transcription factor 6)
- CHD7 (chromodomain helicase DNA binding protein 7)
- RDX (radixin)
- SIPA1L1 (signal induced proliferation associated 1 like 1)
- HS3ST5 (heparan sulfate-glucosamine 3-sulfotransferase 5)
- PUM2 (pumilio RNA binding family member 2)
- USH2A (usherin)
- UNC5C (unc-5 netrin receptor C)
- NFIA (nuclear factor I A)
- MYO10 (myosin X)
- EHMT1 (euchromatic histone lysine methyltransferase 1)
- DNAH14 (dynein axonemal heavy chain 14)
- WDR70 (WD repeat domain 70)
- RBM20 (RNA binding motif protein 20)
- FIGN (fidgetin, microtubule severing factor)
- SHROOM3 (shroom family member 3)
- PHF3 (PHD finger protein 3)
- RLF (RLF zinc finger)
- RAB1A (RAB1A, member RAS oncogene family)
- ANK2 (ankyrin 2)
- ATAD2B (ATPase family AAA domain containing 2B)
- NCKAP1 (NCK associated protein 1)
- CLASP2 (cytoplasmic linker associated protein 2)
- MAGI3 (membrane associated guanylate kinase, WW and PDZ domain containing 3)
- TRAK1 (trafficking kinesin protein 1)
- PLPP1 (phospholipid phosphatase 1)
- WDR43 (WD repeat domain 43)
- YME1L1 (YME1 like 1 ATPase)
- ACSL3 (acyl-CoA synthetase long chain family member 3)
- VWA8 (von Willebrand factor A domain containing 8)
- MEIS2 (Meis homeobox 2)
- PTGES2 (prostaglandin E synthase 2)
- HEY1 (hes related family bHLH transcription factor with YRPW motif 1)
- TMEM64 (transmembrane protein 64)
- AKAP13 (A-kinase anchoring protein 13)

Decreased expression (100):
VIM TMSB10 PTMA GAPDH HSP90AA1 NUCKS1 ACTG1 RPLP1 RPS8 RPL35A GNAS RPS16 RPL23 RPS6 RPS12 PABPC1 TOP2A HSPD1 MARCKS RPL19 POTEF RPL11 PFN1 HSPA5 MDK
RPL37 FN1 MKI67 TPT1 RPS19 S100A10 KHDRBS1 RPS27A ARL6IP1 RPS3 B2M RPL37A PRRC2C GOLGA4 SMC4 RPS2 RALGAPA1 HNRNPU RPL12 HSPB1 CENPF HSP90B1 KPNB1 PDCD5 FTL
ENO1 RPL34 HSP90AB1 TMSB4X MAP4 SLC5A3 S100A9 PSMA7 YWHAB RACK1 YBX1 LDHA EIF4G2 FAM177A1 H1-0 HMGA1 PA2G4 PGK1 RPL9 KTN1 PTGES3 RAI1 RPLP2 ANXA1 THOC2
RPL32 PAN3 PEG10 CNRIP1 TAF1D MT2A RPS5 GPC6 HP1BP3 NRG1 RPL5 BMPR2 TOMM20 TRIO RPS27 NAP1L1 SYNE2 MACF1 CDK6 NPM1 COTL1 CALR RPL26 ANP32B RPS29
